# BRD-A13914662_-666_MCF7_6.0_h_10.0_um

Organism: Homo sapiens
Source: Harmonizome dataset LINCS L1000 CMAP Signatures of Differentially Expressed Genes for Small Molecules
Set type: small molecule perturbation
Association: gene-small molecule associations by differential expression of gene following small molecule perturbation
Measurement: gene expression by L1000 assay

Increased expression (15):
- 1060P11.3
- ADIRF (adipogenesis regulatory factor)
- AKR1C1 (aldo-keto reductase family 1 member C1)
- AKR1C2 (aldo-keto reductase family 1 member C2)
- AKR1C3 (aldo-keto reductase family 1 member C3)
- ALDH1A1 (aldehyde dehydrogenase 1 family member A1)
- ALDH1A3 (aldehyde dehydrogenase 1 family member A3)
- ALDH3A1 (aldehyde dehydrogenase 3 family member A1)
- GCLM (glutamate-cysteine ligase modifier subunit)
- HMOX1 (heme oxygenase 1)
- ME1 (malic enzyme 1)
- PLA2G2A (phospholipase A2 group IIA)
- PLPP3 (phospholipid phosphatase 3)
- RHOBTB3 (Rho related BTB domain containing 3)
- UCHL1 (ubiquitin C-terminal hydrolase L1)

Decreased expression (1):
AMIGO2
